3H-1,2-Dithiole-3-thione 68296 rat GSE3173 sample 3593
Rattus norvegicus, Enrichr library Drug Perturbations from GEO

Study: GSE3173
Set type: genes differentially expressed after treatment with a drug or compound
Resource: http://www.ncbi.nlm.nih.gov/geo/

Up-regulated or higher (174):
A1I3, Abcd3, Acaa1b, Acaa2, Acox2, Acsm2, Acy1, Adh1c, Adh5, Akr1a1, Akr1d1, Akr7a2, Akr7a3, Alb, Aldh1a1, Aldh1l1, Aldob, Apoa2, Apoc1, Apoc3, Apoe, Arg1, Ass1, Atp5f1c, Atp5mc1,
Atp5po, C1qbp, Ca5a, Cavin3, Cd14, Ces1c, Ces1d, Cox5a, Mug6, Creg1, Cyb5a, Cyp2a1, Cyp2a2, Cyp2b1, Cyp2b2, Cyp2c13, Cyp2c23, Cyp2c7, Cyp2d2, Cyp2e1, Dcakd, Ddah1, Ddt, Echs1, Eef2,
Eno1, Ephx1, Fabp6, Fasn, Fth1, Ftl1, G6pd, Gapdh, Gclc, Gpd1, Gsr, Gss, Gsta1, Gsta3, Gsta5, Gstm1, Gstm2, Gstp1, Gstt1, Gstt2, Hspd1, Hspe1, Khk, LOC100361259, LOC100361864,
LOC100363434, Rps24l7, Mup4l1, Scd3, LOC687048, Rpl32l3, Rpl23a-ps20, Mdh1, Mgst1, Mgst2, Mif, mt-Atp6, mt-Co1, mt-Co2, mt-Co3, mt-Cytb, mt-Nd1, mt-Nd2, mt-Nd4, Mt1a, Mt2, Ndufv2, Nme2, Nphp1, Nqo1,
Orm1, Pcbd1, Pdia3, Pebp1, Pgam1, Pgrmc1, Prdx1, Prdx6, Psmb4, Ptgr1, Rab11fip3, Rack1, RGD1562409, Rpl12l2, Rpl10, Rpl10a, Rpl15, Rpl17, Rpl18a, Rpl19, Rpl23, Rpl24, Rpl27, Rpl27a, Rpl28,
Rpl31, Rpl35, Rpl37, Rpl5, Rpl6, Rpl7a, Rpl8, Rpl9, Rplp0, Rplp2, Rps12, Rps16, Rps17, Rps18, Rps2, Rps26, Rps27a, Rps3, Rps3a, Rps4x, Rps6, Rps8, Rps9, Rpsa, RT1-CE12,
Rxra, Sardh, Sds, Slc25a5, Sord, Spink1, Sult1b1, Tf, Tkfc, Tkt, Tmem205, Tmt1b, Tomm6, Tst, Ttr, Txn2, Ubr5, Ugdh, Ugt1a5, UGT1A6, Ugt2b1, Ugt2b15, UGT2B17, Ugt2b37

Down-regulated or lower (425):
LOC100361879, Hsd17b4, Eif4g2, Nr0b2, Fcgr2b, Cyp2b3, Fbp1, Dhcr7, Plin2, Apmap, Hbb-b1, Rps14, Apoa4, Ppia, Hpd, Pros1, Sult1c3, Hsd17b2, Elob, Acadl, Pim3, Ptp4a1, Rpp21, Ctbp1, Cfb,
Ptp4a2, Use1, Papss2, C8b, Hspa5, Otc, Mapk3, Cyp2d1, Sult2a1, Rup2, Bhmt, Fdps, Serpina6, Plg, HBA1, Onecut1, Apoa1, C1r, Ppib, Ca3, Asgr1, Psmd2, Alad, Naca, St6gal1,
Gabarapl2, Slc27a2, Tpi1, Uox, Fabp7, Slc26a1, Fgg, Afm, Actb, Ybx1, Aldh2, Vtn, Cp, Fmo1, Dynll1, Tmem59, Rps29, Sult2a6, Serpina3m, Fn1, Agt, Fgb, Rbbp7, Idh1, B2m,
Serpina3n, Hbbl1, Amy2a3, Slc28a2, Nxf1, Fcgrt, Pxmp2, Hnrnpk, Ctdsp1, Fxyd1, Dad1, Ctss, Pemt, Slc16a1, Mbl1, Hsd17b6, Apoh, Ap2m1, Tecr, Enpp2, Hao2, Coro1b, Hagh, C3,
Thrsp, Psma6, C4bpa, Ak4, Sdha, Acox1, Serpina3c, Cyp51, Cyp4f1, Pomp, Rida, Ctsl, Crip2, Arfgap2, Apom, Aldh7a1, Atp6v0c, Il6r, Slc41a2, Rpl36al1, RT1-A, Lamp2, Pabpc4, Rbp4, Gns,
Cox4i1, Gabarap, Raf1, Mst1, Rpl19l4, Mdh2, Atp5pb, Acly, Nucb1, Lcat, Grhpr, Hpn, Cst3, Cluh, SLCO1A2, Sult1e1, Nr1h3, Xdh, Pc, Ahcy, Itih4, Tmem47, Gnb2, Pon1, Slco2a1,
Pdia4, Dnase1l3, Rara, C9, Pzp2, Cebpb, Ubb, RT1-Db1, Psma3, Rabac1, Aqp9, Ppp1cc, Sult1a1, Faah, Apob, Slc25a30, Cat, Csnk2b, Dusp1, Mtch2, Gc, Insig1, Cyp4a1, Coxfa4, Apoc4,
Slc22a7, Ebp, Abcb4, Fga, Serpina1, Ttpa, Klhdc3, Tpst2, Tprg1l, Lipc, Calu, Slc10a1, Gpx1, Nsfl1c, Hras, Hadha, RT1-Cl, Tcn2, Gjb1, Hp, Cox8a, Eci1, Ndufa6, Glud1, C4b,
Klkb1, Mtarc2, Hsp90aa1, Map2k2, Clec4f, Pah, Pttg1ip, Myl6b, Cyp3a23-3a1, Fis1, Spp2, G6pc1, Glul, Asl, Sigmar1, Tat, Eef1a1, Hpx, Rpl39, Lyz2, Hspa8, Ndufb9, Vps4a, Sult2a2, Atp6v1f,
Itm2b, Crp, Sdc4, Oat, Sec61b, Cyp3a2, Psma4, Pfn1, Maob, Abcb11, Pcyt2, LOC100365106, Mpc1, Etnk2, Tsc22d1, Arf5, Clu, Ctbs, Abcc6, Hsd3b7, Psmb2, Ghr, Agxt, Oaz1, Cox7b,
Acsl1, Cps1, Psma7, Ctsh, Ldha, Got2, Cyp2c22, Msmo1, Sdc2, Cyp2c7l1, Fabp1, C1s, Acadm, Cyp4a2, Ifitm3, Asgr2, Gstm7, RT1-Ba, Pigr, RT1-T24-4, Itih3, Akr1c14, Pdyn, Acsl5, H3f3b,
Psme1, Spint2, Mogs, C4bpb, Ech1, Copz1, Serpina3l, Ccnd1, Morf4l2, Ces1f, Ube2j2, Tnfrsf1a, Cpt2, Cpt1a, Rnase4, Rgn, Gnas, Cyp2d3, Por, Bsg, mt-Nd5, Klf9, Hmgcs1, Vmp1, Oas1a,
Baat, Gne, Apcs, Capns1, LOC499182, Park7, Mfge8, Rbp1, Tmsb4x, Ctsc, Proc, Cldn3, Amacr, Dcaf6, Serpind1, Tor1aip2, Cd74, Hibadh, Agtr1a, Cyp1a2, Ddx3x, P2ry2, Hnrnpa3, Cycs, Selenop,
Atrn, Sec62, Fuca1, Dbi, Pck1, Dhfr, Slc22a1, Zfp36l1, LOC499355, Comt, Ppp1ca, Azgp1, Furin, Scarb1, Psmb5, Ndufs6, Ttc36, RT1-CE16, Actg1, Ppp2r5a, Ndufv3, Aplp2, Upb1, Grn, C1qb,
Serpina4, Ndufc1, Gulo, Tpt1, Bnip3l, RT1-Da, Cyp2c6, Kynu, Sqstm1, F10, Ubc, Slc25a1, Col3a1, Prkd3, Rpn1, Fkbp2, Hsd17b13, LOC100366233, Igf1, Ambp, Canx, Rpl22, Krt18, Hmgcs2, Csad,
Gpx4, Slc6a13, Hdlbp, Ndufb4, Acadvl, Hmgcl, Psap, Lipa, Inhbe, Arf4, Cd81, Rpn2, Cyp4f6, Btg1, Id2, Serpina10, Psmd11, Abhd14b, Cox7a2, Tmbim6, Gck, F2, Abcc2, Fah, Dpp3,
Ahsg, Slc22a18, Rpl26, Gnmt, RT1-S3, Cltc, Eif4h, Serping1, Tars1, Igfals, Dnaja1, Ctsb, Ndufb6, Cdo1, Gckr, CYP2C6V2, Scd, Mbl2, Cyp2c11, Igfbp1, Calm2, Itgb1, Micos13, Errfi1, Cox5b,
Kng2
